Enables Neonatal Tracheal Aspirate-Derived GSE137353 1
Homo sapiens, Enrichr library RNAseq Automatic GEO Signatures Human

Study: GSE137353
Set type: genes differentially expressed between conditions of a GEO RNA-seq study

Up-regulated or higher (250):
ODC1, TUBA1A, LTV1, RAB3B, SIX4, POLR3D, ELOVL2, URB2, FAXC, RFK, EOMES, ALDH1B1, GTF2H2C_2, DDAH1, FCMR, WDR36, RAI14, DNTTIP2, FAM107B, PDXP, PLD5, SINHCAF, SSR3, IL1B, PHC2,
BCL2, UTP20, ACTN1, ACOXL, TINAGL1, BACH2, ABCG2, NDUFAF4, PLK2, GEMIN4, ZNF22, LPAR1, NEK6, MARCHF4, SLC16A14, RPSAP52, AC093616.4, CDCA7L, ZPLD1, WWTR1, DNAJA1, CFAP97, LIF, SLC43A1, BMI1,
TGFB2, AIMP1, POLR1F, BYSL, CMTM7, KLHL5, SRM, AATF, INSIG1, SEL1L3, FERMT2, SPRY2, SLC43A3, PARVB, PLCB4, ELAVL1, BRIX1, HTR1B, ARHGAP29, NEXN, FAM171A1, KIAA0040, BRI3, POLR1G, PCDH19,
DAB2, NUDCD1, IL18, F2R, SLC25A32, COL12A1, CHPT1, CFAP263, IFITM2, TRNP1, DOCK7, MYEF2, MTAP, CAV2, CDK7, SLC35F3, WDR3, ZNHIT6, LPIN1, AADAT, ACOT9, PNO1, FDFT1, MAP7D3, IL17D,
SNRPA, MT2A, PPID, MT1L, TFB2M, PLCB2, SPRED1, AKT3, LARP1B, SMURF2, SLC6A15, SLC9B2, HS3ST2, GREB1L, SRI, FOXD1, IMPA1, UAP1, GPR176, TEX10, DDX31, DKK1, ETS1, TESMIN, TTC5,
TIPARP, THAP12, TFAM, SMYD5, WDR35, GNPDA1, MTERF3, PAWR, AC023908.1, RRP15, SCCPDH, AFAP1, TMEM230, RTEL1-TNFRSF6B, PHLPP2, ASTN1, NLN, RP11-382A20.3, CFAP251, ZNF560, CAVIN2, SAV1, SLC13A3, BICC1, METTL13,
COL4A2, HSD17B7, PLD6, HSF2BP, PKP2, PM20D2, THNSL1, CDH4, PMPCB, MEST, DDX47, CXCL5, IVD, MFAP5, LYAR, MTHFD1L, NANOS1, OTUD6B, FASTKD5, AXL, FXN, COL4A1, AZIN1, NT5DC3, LARP4,
PTGER4, NUP58, TACC1, RP11-542C16.2, EHD4, GSDME, ZDHHC2, PAQR3, HMGCS1, IDI1, NIFK, RP11-885L14.1, EPDR1, DDX21, HDX, TWNK, PCGF5, GPR3, NIP7, DHX33, APLN, DKC1, MIMS1, MRPS17, TAF9,
PRR5L, TEAD1, TXNRD1, GEMIN5, PDP1, ACLY, HACL1, LY6K, GNG11, CHML, SAA1, MSRB3, EIF5A2, GTPBP4, FEZ1, THBS1, TRMT10C, RPS6KA2, COA7, NALCN, UTP15, RNF180, LRATD2, PTGES3, FGF2,
YRDC, HSPA8, UTP25, GAR1, UTP14A, CYTH3, HDAC9, ACSL4, DKK3, MICAL2, NMD3, ANKRD40, GAS6, FST, YWHAH, F2RL1, PUM3, GNL2, ANXA6, HMGN4, DUSP6, NOLC1, MET, CDR2, NETO1

Down-regulated or lower (250):
EPHX2, ANKRD29, ITGB6, TMPRSS11D, PELI1, AOC1, GGT6, H2AC6, EFS, CRNN, NEBL, DLX5, TMEM79, CLIC3, MALL, CXCR2, SORT1, TREM1, MUC15, TMPRSS11A, FABP5P7, MAP3K8, EPB41L3, GNRHR, ADGRF2P,
RALB, LY6G6C, CD82, TREM2, FGD3, COL21A1, BDKRB2, RNF128, DNASE1L3, SLC2A1, HSD17B3, CYP2C18, TIAM1, EFR3B, FLRT2, ADAP2, AQP3, ZBTB7B, STARD5, BCL11B, KRT13, ZNF540, KRT6B, CD36, S100A12,
ABLIM1, OVOL1, PLA2G4F, IFITM10, HOOK1, TMPRSS13, RP11-434D2.11, STX19, RASGRP1, SERPINE1, BARX2, VLDLR, KAT2B, DHRS1, GPR15LG, RHOV, P2RY1, IVL, CEBPA, TIPE3, ELF5, PPFIA3, DNAJB5, ADGRF4, RHOBTB3,
SCNN1B, SH3BGRL2, ALDH3B2, GRHL3, SMAD9, PPP1R3C, KRT4, RPTN, POF1B, PLEKHA7, RP1-37N7.5, SYNGR1, TRPS1, TSPAN7, PLD2, ITM2B, FOXN1, NSG1, CA12, S100A8, GJB6, TMEM45A, MPP7, TGM3, S1PR5,
PRXL2A, KRT16P1, CSTA, RP11-295K3.1, S100A9, ANKRD35, NRG4, TGM1, LY6D, PKP1, RBM20, ID4, RARG, SPRR1B, HOPX, KLF4, GDPD3, KRT16P2, LDLRAD1, FAM135A, CRISP3, P4HA2, KRT6C, EPHA4, TMPRSS11B,
AC004985.12, TMEM63C, GBP2, SLC39A2, FGFR3, DSC2, NOD2, RHBDL2, SREBF1, S100A4, MYZAP, SMIM5, KCTD11, RP11-514P8.6, GRHL1, MAN1C1, RBP1, ABCA12, TCN1, FABP5, FAABTP, ABCC5, ACKR3, SSBP3, GCOM1,
TGFBI, DQX1, SDR9C7, RDH16, STIM2, LYPD3, TPST2, EPGN, NHERF1, CPE, DSG3, CTTNBP2, CEACAM7, CNGA1, SOX2, ZNF812P, PGBD5, PLEKHG6, SPRR3, OR7E91P, ARHGEF37, NXPH4, RAET1E, ACE2, THEM5,
LTBP1, PGLYRP4, AC104534.3, TGM5, ABTB3, HPGD, MAF, MAPK13, MAB21L3, VIPR1, USH1G, WFDC5, GLTP, CYSRT1, EGLN3, CTC-518B2.8, KRT16P3, KLK8, PADI1, NEURL1B, TMPRSS4, KALRN, RAPGEFL1, DPP4, ACP5,
CSTB, DNAJB2, AACSP1, GJB2, DSP, PGLYRP3, IL17RE, MFSD11, SPAG17, EPN3, BLNK, TANC1, KRT16, ATP13A4, TSPAN10, TNFSF10, PPFIBP2, ACP3, A2ML1, DUOXA1, SHROOM2, AMY1C, BNIPL, AL513122.2, GBP6,
MAFB, TPRXL, GSDMC, TGFB3, TLR5, EGF, IL36RN, SERPINB11, PLD1, SIDT1, LRRK2, XKRX, ENDOU, PLBD1, CLCA4, ATP10D, FLG2, CBX2, OS9, KCNJ15, B3GNT7, CLEC7A, SPINK5, PDZRN3, ARRB1
